# Nfya KD mouse GSE56838 sample 1341

Organism: Mus musculus
Source: Enrichr library Gene Perturbations from GEO
Set type: genes differentially expressed after knockdown, knockout, mutation or overexpression of the named gene
Resource: http://www.ncbi.nlm.nih.gov/geo/

Up-regulated or higher (258):
0710001D07Rik, 1110059G02Rik, 1700020N01Rik, 1700100M05Rik, 2310076G05Rik, 2410006H16Rik, 2700079J08Rik, 2810013P06Rik, 4930447C04Rik, 4930513N10Rik, 8430429K09Rik, 9130008F23Rik, A630026N12Rik, A630052C17Rik, A630072M18Rik, Adamts1, Ahnak2, Ahsg, AI314180, AI428898, Alg13, Alx3, Amfr, Ankrd1, Ankrd34b,
Anxa1, Anxa3, Atf3, Atf5, Atp1a4, B130052P14Rik, BB236558, BC026600, BC080696, Bmi1, Bmper, Btbd18, C030034E14Rik, Cachd1, Camk2n2, Capn3, Ccdc158, Ccdc174, Ccn1, Ccn2, Cd80, Cdkn2a, Cdkn2aip, Cdkn2b, Cebpb,
Cebpd, Chic1, Cited1, Clu, Cnppd1, Coch, Cpeb1, Cpeb2, Cpm, Crabp2, Crebbp, Crim1, Crlf1, Crlf2, Csrp1, Ctsh, Cxcl16, Cyb5d1, Ddit4l, Ddx4, Diaph2, Drc8, Dusp4, Dusp5, Dynlt3,
Dzank1, Eif1b, Eif5a2, Elovl4, En2, Ets1, F3, Fam199x, Fgfbp1, Fgfbp3, Gadd45g, Gata3, Gclc, Ginm1, Gkap1, Glipr1, Gm11772, Gm16136, Gm19784, Gm5817, Gm8350, Gpc4, Grip1, Gsn, Gt(ROSA)26Sor,
Gulp1, Gyg1, H2ac19, H3c15, H4c2, H60a, Hdgfl3, Hmga2, Hmox1, Hoxa1, Hs3st1, Hspa1a, Id2, Id4, Ifrd1, Il33, Ilk, Inafm2, Ino80c, Insm1, Irx5, Itfg2, Jun, Kbtbd3, Kcnk2,
Kctd12b, Klf6, Klhl5, Klra20, Krt18, Krt8, Lactb, Lancl2, Lef1, Leng1, LHFP, LOC100504423, LOC100505161, Lpar4, Lpar6, Lpp, Lrrc75a, Ly6a, Ly96, Magea9, Mbnl3, Mfhas1, Micall1, Mir22hg, Mlf1,
Mospd1, Pfn2, Mrc1, Ms4a4d, Myl9, Nbea, Nckap5, Nfyc, Ngly1, Nmnat1, Nrip3, Nxf2, Optn, Id3, Otx2, Parp12, Pcdh8, Pdlim7, Pdpn, Pea15a, Perp, Pgap4, Pgbd5, Phf20l1, Phlda1,
Phlda3, Phldb2, Pim2, Platr22, Plin2, Prkd1, Procr, Prrg4, Ptbp2, Ptgs2, Ptpn9, Pmp22, Rassf1, Rassf6, Rbm22, Rbm46, Rhox13, Rhox6, Rlim, Rnf128, Rnf169, Rnf217, Rnf227, Sall2, Samd4,
Sbsn, Scml2, Sdc4, Serpinb9b, Slc22a23, Slc25a24, Slc25a31, Slc30a4, Slc35d3, Slc40a1, Slc48a1, Smad6, Smim10l1, Socs5, Sos2, Sox11, Sox2ot, Spred3, Sqstm1, Srsf12, Stbd1, Sycp2, Sycp3, Tada2b, Taf7l,
Taf7l2, Tafa1, Tagln, Tbcel, Tceal7, Tchh, Tdrkh, Tead1, Tent5a, Thap2, Thbs1, Timp3, Tln1, Tm9sf5, Tmem59l, Tnfrsf12a, Tnfrsf13b, Tor1aip1, Tram1l1, Trip6, Tsc22d2, Tulp4, Tusc1, Ube2j1, Vgf,
Vnn1, Wls, Zeb2, Zfhx3, Zfp352, Zfp612, Zfp696, Zfp711

Down-regulated or lower (342):
2210411A11Rik 2510002D24Rik 2610028L16Rik 2610318N02Rik 5730507C01Rik 9330199F22Rik A2m Aass Acaa1b Acaa2 Acbd7 Accsl Acot1 Acsl3 Actn3 Adgrd1 Aifm1 Aim2 Ak2 Aldh18a1 Alkbh6 Amer1 Ankrd37 Ano9 Anp32a
Apobec1 Armh4 Arrb1 Arrdc4 Atp10d AU015836 AU020206 Aurkb Aurkc B4galnt4 BB182297 Bbs2 BC028528 Bcat1 Blnk Bnip3 Brwd3 C030013E06Rik Calca Calcoco2 Capsl Cbr3 Ccdc160 Ccdc89 Ccnb1
Ccnb2 Ccnd1 Ccnd2 Ccng2 Cd1d1 Cdc14b Cdc25b Cdc25c Cdc6 Ceacam1 Ceacam20 Cela1 Cep164 Cep68 Cetn2 Cetn3 Cfap144 Chac1 Chchd2l2 Chsy1 Cks1b Clcnkb Commd10 Cox6b2 Cox7a1
Cpt1a Crip1 Crxos Csad Cyb5b Cyct Cyp20a1 Cyp39a1 D030029J20Rik D16Ertd778e D17H6S56E-5 Dhcr7 Dhtkd1 Dhx16 Dicer1 Dnaaf4 Dnajc12 Dnd1 Dpysl3 E330020D12Rik Ebp Echdc2 Edf1 Egln3 Egr1
Ehhadh Eif3i Elovl5 Emp1 Ergic1 Exosc1 Fads2 Fam111a Fam25a Far1 Fbxo17 Fetub Fgf15 Fgf17 Foxred1 Fthl17-ps1 G3bp1 Gjb3 Gjb5 Gm14434 Gm15085 Gm2a Gm3604 Gm4349 Gm6756
Gna15 Got1 Gprc5b Gpt2 Gpx7 Gsta3 Gstm2 Gstt3 Gtsf1l H2-L H2-Q7 H2-T13 H2ax H3c2 Hhex Hint2 Hmgn5 Hopx Hsp90b1 Hspb6 Htra1 Iars1 Idh2 Ier3 Ifi35
Ifitm3 Igfbp2 Ilf2 Inhbb Iqcg Isyna1 Itpka Ivd Kank4 Kdm4a Khdc3 Klf2 Klhl10 Klhl13 Klk1 Kyat3 Lactb2 Lamtor4 Lefty1 Lix1l LOC102633824 Lrrc8d Lrriq4 Ltb Ly75
Manba Map2k6 Mavs Mei4 Mep1b Mettl27 Mfge8 Mgat4c Mki67 Morn4 Mpnd Mrpl41 Mtap Mthfd2 Mtx2 Myh14 Myh3 Myl7 Mymx Myo1f Myo5c Nanog Ndrg2 Ndrg4 Nkx6-3
Nlrp14 Nlrp4f Notum Nqo2 Nt5c Nupr1 Ooep Panct2 Pck2 Pclaf Pdcl Pdcl2 Pdgfrb Pdia4 Pdk3 Pecr Pfkp Pgghg Pgk1 Pgp Phf11d Phgdh Phpt1 Phyh Pimreg
Pla1a Pla2g1b Plaat3 Plac8 Pls3 Pm20d1 Pnpo Pnrc2 Poglut2 Polr3gl Ppdpf Ppp1r1a Pramel13 Pramel6 Prcd Prdm14 Prkaca Prmt8 Prr23a3 Psat1 Psme2 Psph Pttg1 Pycr1 Rab26os
Rab39a Rad51c Rccd1 Rcn3 Rdm1 Rec114 Rec8 Rfx5 Rhox5 Rhpn2 Rlbp1 Rnf145 Rnf5 Rp2 Rpl39l Rrm2 Samd9l Sapcd2 Scd1 Scd2 Sdf2l1 Sema4a Septin9 Serpinb6c Sfrp1
Slc11a1 Slc15a1 Slc25a1 Slc2a8 Slc39a4 Slc43a3 Slc47a1 Slc5a4b Slc7a1 Slc7a5 Smarcd3 Smoc1 Smpdl3b Smtnl2 Snrnp25 Acat2 Spink1 Sptssa Ssbp4 Stard4 Stmn2 Stra8 Susd2 Tcl1 Tekt1
Tenm3 Thy1 Tigar Tk1 Tm7sf2 Tmem160 Tmem191 Tmem256 Tmem45a Tmsb15l Tmtc4 Tnfsf13 Tor4a Tpi1 Tsix Tspo Ttf2 Tuba3a Tuba3b Tubb2a-ps2 Tubb2b Tubb3 Tulp2 Ube2c Vwf
Wbp1 Wfs1 Yif1a Zbtb8b Zdhhc12 Zfp101 Zfp472 Zfp516 Zfp599 Zfp619 Zfp799 Zfp810 Zfp811 Zfp846 Zfp870 Zfp941 Zfp952

Study: GSE56838
